Gene list: LJP006 MDAMB231 3H-BMS-387032-3.33
Species: Homo sapiens
Database: Enrichr library LINCS L1000 Chem Pert
Set type: genes differentially expressed after treatment with a drug or compound
Resource: https://clue.io/

Up-regulated or higher (52):
- PCK1 (phosphoenolpyruvate carboxykinase 1)
- HBB (hemoglobin subunit beta)
- ZMAT3 (zinc finger matrin-type 3)
- COBLL1 (cordon-bleu WH2 repeat protein like 1)
- LPL (lipoprotein lipase)
- S100P (S100 calcium binding protein P)
- CFTR (CF transmembrane conductance regulator)
- LAMA3 (laminin subunit alpha 3)
- CEACAM6 (CEA cell adhesion molecule 6)
- SORBS2 (sorbin and SH3 domain containing 2)
- GATM (glycine amidinotransferase)
- COL3A1 (collagen type III alpha 1 chain)
- BLNK (B cell linker)
- CYFIP2 (cytoplasmic FMR1 interacting protein 2)
- COL11A1 (collagen type XI alpha 1 chain)
- NPR3 (natriuretic peptide receptor 3)
- COMP (cartilage oligomeric matrix protein)
- HSPA1A (heat shock protein family A (Hsp70) member 1A)
- GREM1 (gremlin 1, DAN family BMP antagonist)
- ARPC4 (actin related protein 2/3 complex subunit 4)
- PSPH (phosphoserine phosphatase)
- COL1A2 (collagen type I alpha 2 chain)
- HOXC10 (homeobox C10)
- TPD52L1 (TPD52 like 1)
- HNRNPH1 (heterogeneous nuclear ribonucleoprotein H1)
- SEL1L3 (SEL1L family member 3)
- IFI6 (interferon alpha inducible protein 6)
- PDGFRA (platelet derived growth factor receptor alpha)
- EIF2S3 (eukaryotic translation initiation factor 2 subunit gamma)
- DCN (decorin)
- DNAJC12 (DnaJ heat shock protein family (Hsp40) member C12)
- HOXC6 (homeobox C6)
- GPC4 (glypican 4)
- OSBPL10 (oxysterol binding protein like 10)
- IL15 (interleukin 15)
- SLC1A1 (solute carrier family 1 member 1)
- GPM6A (glycoprotein M6A)
- RAB31 (RAB31, member RAS oncogene family)
- CHMP4A (charged multivesicular body protein 4A)
- SLC27A2 (solute carrier family 27 member 2)
- GPX3 (glutathione peroxidase 3)
- IGFBP2 (insulin like growth factor binding protein 2)
- MAP7 (microtubule associated protein 7)
- FABP4 (fatty acid binding protein 4)
- SPP1 (secreted phosphoprotein 1)
- SERPINE2 (serpin family E member 2)
- CD14 (CD14 molecule)
- TMEM47 (transmembrane protein 47)
- KCNMA1 (potassium calcium-activated channel subfamily M alpha 1)
- ATP6V1A (ATPase H+ transporting V1 subunit A)
- GALNT12 (polypeptide N-acetylgalactosaminyltransferase 12)
- MMP12 (matrix metallopeptidase 12)

Down-regulated or lower (110):
ADM, ADORA2B, ADRB2, APOLD1, ARL4C, AURKA, BAG3, BTG2, CCNF, CD24, CD44, CDC42EP4, CDCA4, CDK5R1, CDKN1B, CEBPB, CHST2, CKS2, CXCL13, CXCL8, CYP1B1, DBF4, DCLRE1C, DDIT4, DKK1,
DNAJB1, DUSP4, DUSP5, DUSP6, EGR3, EMP3, ENC1, EPHA2, ETS2, F3, FABP5, FASTKD5, FOSL1, FOXJ3, FOXO3, FRZB, GADD45B, GATA6, GDF15, GEM, HBEGF, HES1, HMGB2, HOXA10, IER2,
IER3, IER5, INAVA, INSIG1, JARID2, JUN, JUNB, JUND, KBTBD2, KLF10, KLF2, KLF6, MAFB, MAFF, MAPK6, MBP, MCL1, MTF2, MYC, NAV3, NEFM, NET1, NFIL3, NFKBIA, NR4A2,
NR4A3, NRG1, NRIP1, PHLDA1, PLK2, PTPRO, PTX3, RBM15, RGS2, RHOB, RLF, RPP38, RYBP, SDC4, SIK1, SMAD3, SMAD7, SNAI2, SOX9, SPRY2, TACC2, TBP, TGIF1, TICAM1, TIPARP,
TNPO1, TSC22D2, UGCG, VEGFA, WEE1, XIST, YTHDF1, ZFP36L2, ZMIZ1, ZNF217
